Organism: Homo sapiens
Source: CM4AI KOLF21J CRISPRi Gene Perturbation Atlas, Harmonizome

Up-regulated genes (267):
ABTB2 ACMSD ACSF2 ACSM6 ADAMTSL5 ADAT3 ADRB2 AGR3 ALKAL1 AMH AMMECR1L AMOTL2 ANKRD33 ANKRD34A ANKRD34B ANXA9 ARMCX6 ATG4D ATOH8 B3GALT1 B3GALT2 B3GNT8 B3GNT9 B4GALNT1 BCL2L15
BDKRB2 BIN2 BSX BTC BTG4 BYSL C11orf16 C13orf46 C19orf84 C1orf87 C22orf42 CADPS CASP2 CCNJ CD300LF CD33 CD48 CD68 CDHR5 CFAP119 CGA CLDN14 CLEC18C CNR2 CNTNAP4
COX7A1 COX7B2 COXFA4L2 CPNE7 CREB3L3 CSF1R CTAGE4 CXCL16 CXCL2 CYP4A22 DAO DCAF4L1 DDX10 DDX4 DIRAS2 DISP1 DMBX1 DMRTA2 DNAAF1 DRC5 DSPP DUSP13B EBLN1 EFCC1 EIF4B
ELAVL4 EOLA1 EPCIP ERCC2 ERMN EXOC3L4 F2 FAM20C FAM221B FAM234B FNDC9 FOXD1 FUT3 GARIN1A GJB5 GK3 GNAT3 GNLY GNRH2 GOLGA6C GPR149 GPR83 GPRASP2 GSC2 GYPB
H3-7 HAPLN2 HAS1 HEXIM1 HK3 HLX HMX2 HOXD1 HSPB9 HTR1E ICAM4 IFT122 IL6 IP6K1 IRF5 IRX1 ITGA10 ITGB5 KCNJ5 KCNV1 KIF2A KIT KLF1 KRTAP5-11 LBP
LEP LGALS12 LGALS2 LGALS7B LGI1 LHX3 LIM2 LLGL2 LOC102723971 LOC124909439 LOX LPIN1 LRPPRC LRRC61 LST1 LURAP1L LVRN MAGEA10 MAP2K1 MAP3K19 MFAP5 MMP12 MPO MPP4 MPPED1
MS4A7 MT1M MUC16 MYH7B MYL10 MYOC MYOZ1 NCF4 NOL9 NOS1 NPFFR1 NUB1 NWD1 OAS1 OAZ3 OCSTAMP OOSP3 OR13C3 OR14A2 OR51M1 ORC2 PALS2 PASD1 PCDHGA7 PCDHGB2
PDCD1 PDF PDZD2 PEX26 PLA2G2D PLVAP PNOC PNPLA3 PRDM13 PREX1 PRLHR PROK2 PRRT1B PTPN22 PTPRU PXT1 PYGO1 RAB40B RASA4 RASAL3 RNF17 RPP40 RRAD RTL5 RTN4RL1
S100A14 SCN10A SCNN1B SEC14L2 SEC24A SERPINA2 SFTA2 SGMS2 SH3TC2 SHCBP1L SHOC2 SIM1 SIX3 SLC22A11 SLC26A9 SLC36A3 SLC4A1 SLC6A1 SMC3 SOFU1 SORBS1 SOX1 SPATA31E1 SPDEF SPDYE11
SPEM1 SPI1 SPINT4 SPTA1 SPTBN5 ST6GALNAC2 STRIP2 STX8 TAFA1 TASP1 TAT TECRL TEKTL1 TEX48 TF THEM5 TMEM132E TMEM182 TMEM191C TMEM217 TMEM233 TMEM86A TMPRSS11D TMPRSS3 TOPAZ1
TPSAB1 TRIM72 TSHZ1 TSPAN19 TSSK1B TYR UQCRC2 VPS36 VWA3A WNT8A WSB2 ZBTB21 ZEB1 ZNF431 ZNF746 ZNF775 ZNF835

Silenced gene: LGALS3BP
